MD-040
Homo sapiens, Enrichr library LINCS L1000 Chem Pert Consensus Sigs

Set type: genes differentially expressed after treatment with a drug or compound
Resource: https://maayanlab.cloud/sigcom-lincs/#/Download

Up-regulated or higher (242):
EFHC1, CCL4, RPP40, PALMD, C5AR1, IL13RA2, INHBB, MS4A4A, HMOX1, EDF1, SLCO2B1, PPT1, RAI2, SLC2A5, RND3, NAXD, CAVIN1, SRSF7, HSPH1, JUNB, SAP18, CD8A, KYNU, RNF114, CCDC86,
MGLL, SLPI, TRIM28, TARBP1, RBM34, MS4A6A, NR4A1, RHOB, MT1F, AKAP8L, L1CAM, TPRKB, CD14, TXNL4B, RBPMS, RGS16, SNRPE, RUVBL2, COL4A2, GADD45A, XCL1, CYBB, NUDC, TSPAN13, ZGPAT,
CAV2, NUCB1, GBP1, TBCB, MAGEA3, MTIF2, ACLY, CHI3L1, PRSS21, ADI1, MSX1, CD86, GUSB, ITM2A, UTP18, SERPING1, S100A10, FCER1G, PRMT1, MAGEA12, ATG101, GPX3, UFD1, NOSIP, C1QA,
FBP1, NAPA, C1QB, MMP9, CTPS1, PPA1, LCP2, CDO1, OARD1, AGR2, ASAP2, DUSP5, ANO1, TARP, PSMD14, STX18, TAPBPL, IRF3, CD38, SCG5, CXCL11, CSRP2, EBNA1BP2, PELI1, ABCG2,
MUC16, TMPRSS3, MAGEA6, FOS, POLR2I, NELL2, TMOD1, QPRT, DDX39A, CADM1, CDK5RAP3, FOSB, DUSP2, TMSB15A, TWF1, HAUS7, GLDC, JMJD6, TENT5A, UCP2, ORC5, VSIG4, COL9A2, HSPA6, TMEM176A,
AKAP9, PAFAH1B3, FOLR1, HPRT1, POLD2, FCGR2C, CD163, GADD45B, SLC1A3, PLAUR, FBXO11, TDO2, ADRM1, HLA-DQB1, HSPA1A, UPF3A, SERPINB1, EXOSC5, TSPAN12, DEPP1, SIK1, FCGR2A, MOSPD1, GAS6, LANCL2,
ZYX, IDO1, ARC, GNB2, ODC1, ATP6AP1, STEAP3, ATF3, LAMP3, APOC1, CHI3L2, GNMT, CRISP3, FTH1, SSX1, CDKN2C, CXCL10, SLC5A6, CP, DNAJC2, PDZD2, C9, IER5, TPTE, BOP1,
NRCAM, OFD1, CXCL13, LAS1L, TMEM176B, DKC1, CST7, PLAAT3, ZIC1, CAV1, PILRB, UCHL3, ATF5, ADK, HTATIP2, UFC1, DNAJB1, VNN1, TENM1, HSPA8, PLBD1, CNPY3, EXOSC8, UPF3B, SMYD2,
CXCL9, FGL2, TSPAN4, CLU, BCAS3, TNFRSF12A, INSM1, NUDT9, TRAP1, COTL1, TTC28, DENND2D, CTSL, ADA2, IFI30, PODXL, PPP1R15A, UTP14A, BUD23, SRM, TFR2, ANXA1, RASIP1, AK1, IFRD1,
RPL10, LAP3, BICD1, EGR1, RGS1, DMD, NAA10, HLA-DPB1, IL2RG, IL2RB, HLA-DQA1, NR1H3, HLA-DPA1, CSRP1, TLR7, OGFOD3, ZNF331

Down-regulated or lower (249):
ABHD2, ABL1, ACVR1, ADCY9, ADD3, ADGRG6, ADH5, ADO, ADORA2B, AFF1, AHNAK, AKAP12, AKR1C3, ALCAM, ANK2, AP2B1, AREG, ARHGAP32, ARID4B, ASAP1, ATP1A1, ATP1B1, ATXN1, AUTS2, B4GAT1,
BACH2, BCL2L2, BPIFA1, BRD3, CA2, CANT1, CASP2, CCL20, CCNG2, CD9, CD99, CDC42, CDC42EP3, CEACAM5, CEACAM6, CEP170, CFD, CGRRF1, CHSY1, CLCA4, CLDND1, CNOT8, COL14A1, COL4A5, CPA3,
CPOX, CRABP2, CRK, CRYBG1, CSGALNACT2, CTDSPL, CTNNB1, CXCL1, CXCL14, CXCL6, CYP1B1, DCK, DCLK1, DCPH1, DTX4, DUOX2, DUSP4, DUSP6, DUSP7, E2F3, EDEM1, EFR3A, EHF, EIF1AY, ENAH,
ENC1, EPHB3, ERBB2, ERBB3, EREG, F13A1, FA2H, FAM131A, FAM171A1, FASTKD5, FBLN1, FBXO34, FEM1B, FGF13, FKBP1B, FLNB, FMO5, FOXC1, FOXO3, FYCO1, GDF15, GLTP, GOLM1, GOLPH3L, GPSM2,
GPX2, GREM1, GTF2E1, GULP1, HNRNPA0, HOXA10, HS3ST1, IFNGR1, IGF1R, IGFBP5, IL1R1, JAG1, KAT6A, KDM5D, KPNA6, LBR, LDB3, LGALS1, LMOD1, LPAR1, LPP, LRIG1, LTBP1, LYZ, MAF,
MAGED1, MAOA, MARCKSL1, MICALL1, MKNK2, MMD, MME, MMP14, MN1, MRTFB, MTCL1, MUC2, MX2, MXI1, MXRA7, MYC, MYH10, MYH11, NACC2, NAV2, NBPF10, NET1, NFKBIA, NOTCH2, NPTN,
NPY, NRGN, NRIP1, OLFM4, OPHN1, PANK3, PDP1, PHF20, PIK3R1, PLAC8, PLAT, PLN, PPP3CA, PRNP, PSD3, PTGIS, PTPRE, PTX3, PUM2, RAB11FIP1, RAB11FIP2, RAB38, RASSF2, REG1A, REG1B,
REG3A, RIPOR2, RNF139, RPS4Y1, RPS6KA2, S100P, SACS, SEC23A, SEC24B, SELENOP, SEMA6A, SERINC5, SERPINB3, SERPINB4, SERPINB5, SFRP1, SH3BGRL, SIAH2, SIRPA, SLC16A6, SLC25A37, SLC38A2, SLC4A4, SLC6A8, SLC7A11,
SLIT3, SMAD3, SMAD7, SOBP, SORBS2, SOX4, SPINK1, SPINK4, SPOCK1, SPRR1A, SPRR1B, SRPX, SST, STEAP1, STK39, STX3, SVIL, TBC1D9, TBL1XR1, TBX3, TCN1, TERF2, TFPI, TGFBR3, TGIF1,
TLE1, TMCC1, TNC, TNFAIP8, TNFRSF10B, TP63, TSPYL1, TSPYL4, TXLNA, TXNIP, TYRP1, USP22, VCAN, VEZF1, VGLL4, VPS35, VSNL1, WBP1L, WIPF2, WLS, ZBTB16, ZBTB18, ZFP36L2, ZHX2
